CPC007 A549 24H-vorinostat-10.0
Homo sapiens, Enrichr library LINCS L1000 Chem Pert

Set type: genes differentially expressed after treatment with a drug or compound
Resource: https://clue.io/

Up-regulated or higher (248):
MINDY1, CCNA1, HFE, ANP32A, FN1, KAT2B, ARHGEF5, DR1, RASL12, LAMA1, ANGEL2, ICAM1, BCL6, RNH1, NPRL3, HMGXB4, FAM135A, EDA, CDK10, CRISP1, AVEN, CD2BP2, ACTR1A, TRIM2, SRCAP,
NCR3, ABRAXAS2, XK, KCNK10, ARHGAP28, CLP1, PLPBP, GOLGA1, CEP104, LAP3, EMG1, TM9SF2, CCT6A, NBR1, ERBB2, APOOL, SLC35B1, ECEL1, FAM174C, ELP4, MXI1, CCNJL, COL18A1, CACNA1D, ZNF83,
COPZ2, GULP1, EI24, WNT7A, HIGD1B, EPS8L1, SZRD1, MAMLD1, FBXO24, TAF4, ALAS1, TAF5, CASQ2, HSPH1, PMEPA1, PSMD4, CNPPD1, ANKRA2, BCL7C, ZNF821, REX1BD, CS, LHFPL6, H2AX, TMT1A,
H2BC4, ENDOU, STK10, STUM, GRIN1, VCAM1, CALCRL, PBX1, PIMREG, ARHGAP35, TCP11L1, CRH, IGHM, ENPP1, ACAT2, BNIP3, CDS2, ERG, FOSL2, NRSN2, LEPR, NAXD, ACOX1, PIGF, RAD50,
ZNF862, PNP, EP400, HLA-F-AS1, ARL4C, GNAI3, SNX6, NFKBIA, DLGAP2, SLC17A7, FBXO21, ZNF586, C1orf116, ALAD, BHMT2, CALCB, BEST2, TAF9B, APBB2, BMP15, HNRNPL, COL6A3, KDM6A, C1QB, GNA15,
ERBB3, CSAD, DYRK2, DPH5, NOL3, ARID1A, NSG2, SEPTIN6, CARD8, ZNF355P, CEP57, COL1A1, ATP13A1, ARSD, CLASP2, C10orf95, IDUA, GSC2, HMGN3, GAPDH, AOC3, KCNQ1, GNAI2, AKR1C2, CREG1,
SLC26A1, MAP2K2, SPDEF, GALR2, TAF7L, TAF1A, RC3H2, GUCY1B1, AFF1, AIRIM, STX1A, DST, WSB2, MAP3K4, MYNN, RMC1, MARS1, PPP6R1, NHLRC2, DHRS12, PAGR1, MEIS3P1, GUCY1B2, RASA1, COPA,
CAPG, P4HA2, RAB3GAP2, CD164, BFSP2, KCNF1, KCTD14, NUSAP1, PCK2, BAP1, CCKBR, PIN1P1, HSP90AA1, FAM53C, DPT, VWA7, ATXN2L, GK, TSPOAP1, LAMB4, MSX1, CA12, ODR4, BMP2, GRTP1,
C9ORF38, MPIG6B, KCNQ2, HS2ST1, MTMR7, NRTN, GABRA6, WSB1, COPS8, DAPK1, BPESC1, CCNA2, APBA1, PTPN12, CDYL, FRS2, APOE, KLK3, CNKSR1, DNMT3L, WHRN, RTN2, CDK13, COPS7B, NOTCH1,
TLL2, ZNF91, GPD2, BAX, HCG4B, ATP6V0E1, INKA2, CACNA1F, MFF, GHR, C1QA, ANXA7, ANKRD26, NFIB, DSG2, LSM14A, GTF2F1, PTGES, GRB10, CCND2, NQO1, TMEM259, NOP14-AS1

Down-regulated or lower (309):
MASP2, ADGRE3, ELF4, ACVR1, TMEM258, CSPG5, LPGAT1, RAB21, SLC25A46, TAFAZZIN, EP300, UBE3C, CDV3, DAXX, APOB, ITGA2B, CTRL, CERS6, NOS3, TCERG1, ANKHD1, NAV2, GHITM, APPBP2, COL1A1,
ELK4, H2AZ2, NOC2L, KCNJ12, SGF29, DSP, STAT5B, EXTL3, TSKU, HROB, PSPH, CDHR1, APOC4, SLF2, DPP6, AQP8, LOC1720, ADM, CCNP, MVB12B, DGKA, SMNDC1, CDC14A, BLOC1S1, EPB41L1,
FKBP1A, EPHA4, MAPKAPK2, FBXO11, BTN3A1, CMKLR1, GPATCH3, BLK, BBIP1, H2AC8, ANAPC1, IL1A, HAX1, TIMM9, TMEM242, GMPR2, GMIP, AOX1, CLCA1, COA1, ARHGAP25, TSSK2, APAF1, COPS8, CSNK1G1,
CTAG2, ABHD17A, DENR, VPS72, POLD4, ACSL5, USP14, GGCX, ATP6V1D, EIF1, CCZ1, CCDC81, GPRASP3, RPN1, HNRNPH3, FOSL1, EXOSC2, ARF1, FERMT2, EMX1, ADAM12, XBP1, GCAT, ERVMER34-1, ARHGAP44,
ARAP2, ACTR5, CENPM, DBP, DCAF8, CIRBP, CYP1A1, DEGS1, BCLAF1, FOXD2, CNOT7, EED, AK2, ERLIN1, CAND1, HADH, BLCAP, CROCCP3, BNC2, AGER, DNAJC6, EIF1AX, ACTN4, C11ORF48, BHLHE40,
CALML3, NPAS2, JMJD6, DCK, EHMT1, STK38, CCL5, MSH6, AURKA, CRB1, MNAT1, RBM6, CLOCK, MYO1F, TAF6, EIF2AK1, PMM2, DMC1, COBLL1, GNG5, H3C8, DMAC2L, ATP6V1C1, ATP2A3, DSCC1,
CBS, ZDHHC6, APC2, ARHGEF17, ANKRD12, HGF, ERAP1, ASGR2, AMACR, SNHG20, ARHGAP33, RUVBL1, CDK5RAP3, ZC2HC1C, HMGCS1, IPO9, COMMD8, CLN8, PGM1, FGF18, RPAP1, CES3, CTNS, LYRM1, EHD1,
PIGH, CALCA, DDX3X, UBE2L6, CYLD, AMH, SHB, CHRNB3, ASCL1, NRAS, CFLAR, NRIP3, CUL9, CTNND1, ACTB, BMP6, AMIGO2, GJA5, BET1, LBR, ADGRB1, AMD1, MYL9, MISP, NOSIP,
PRKCI, TAP2, BCL6, CD52, COL11A1, EYA2, NALF2, GABRR2, B3GNT3, GABRP, PARP2, ACTL7B, DUSP3, AIMP2, FUBP1, ZNF395, H2BC8, TMCO1, CLIC3, B3GALT1, CISD1, MTCL1, COL10A1, ASB1, FPGT,
ATF4, JPT2, GALE, COL6A1, IKBKE, ACTR2, HLA-DMA, TEX264, LINC01565, ADAM5, CDKN1C, RPA3, FN1, GNA11, SATB1, DUSP4, CSGALNACT2, CASKIN2, CCNT2, TSPAN3, CYTH1, DIRAS3, CHRNA4, POP4, PCM1,
CLN5, EIF4G1, URI1, COX7A2, AASDHPPT, AASS, CLN3, GPR25, SH3BP5, BIN1, GFI1B, CAND2, UTP25, CSF2RA, MRPL19, APEH, ERGIC3, EPB41L2, PMAIP1, PPP2R5D, CABIN1, ABCF2, FOXF1, CD207, TPK1,
FHL2, HUWE1, B4GALT7, BAMBI, NMT1, ACSF2, CASP10, CHD3, ALDH6A1, TIMM17B, HNRNPA3P1, ALX3, TOP2A, RFX5, ATXN3, CD81, CGGBP1, ADAM11, GK, NENF, HBB, EPHA3, ILF3, ADAM28, PUS7L,
ACTL8, GAPDH, PIGB, CAPN3, CHL1, CALM1, CCNH, FDFT1, CLCNKB
